# CRCGN008_HEPG2_24H:G21

Organism: Homo sapiens
Source: Harmonizome dataset Carcinogenome Chemical Perturbation Carcinogenicity Signatures
Set type: small molecule perturbation
Association: gene-small molecule perturbation associations by differential expression of gene following small molecule perturbation
Measurement: gene expression by L1000 assay

c.i. acid orange 10 10.05 um perturbation at 24 h in HEPG2 (Carcinogenome)

Increased expression (27):
CHMP6 ABCC5 CCDC92 NUDT9 ARL4C PPARG GPER1 CDPF1 VAV3 STIMATE SNX7 LPAR2 PFKL SGCB EDN1 NRBP1 ZNF589 DCUN1D4 TMEM106C FLNA NSDHL GNA15 EFNB2 APBB2 EZH2
CEP57 GATD3

Decreased expression (34):
- MAPK13 (mitogen-activated protein kinase 13)
- HERPUD1 (homocysteine inducible ER protein with ubiquitin like domain 1)
- MRPS2 (mitochondrial ribosomal protein S2)
- DHRS7 (dehydrogenase/reductase 7)
- TIMM9 (translocase of inner mitochondrial membrane 9)
- PCNA (proliferating cell nuclear antigen)
- TLCD3A (TLC domain containing 3A)
- TRIB3 (tribbles pseudokinase 3)
- LOC124907782 (dual specificity protein phosphatase 22)
- CNDP2 (carnosine dipeptidase 2)
- GOLT1B (golgi transport 1B)
- HLA-DMA (major histocompatibility complex, class II, DM alpha)
- HMGCS1 (3-hydroxy-3-methylglutaryl-CoA synthase 1)
- ST6GALNAC2 (ST6 N-acetylgalactosaminide alpha-2,6-sialyltransferase 2)
- GNAS (GNAS complex locus)
- RGS2 (regulator of G protein signaling 2)
- DERA (deoxyribose-phosphate aldolase)
- PPP2R5A (protein phosphatase 2 regulatory subunit B'alpha)
- PPP1R26 (protein phosphatase 1 regulatory subunit 26)
- RRP12 (ribosomal RNA processing 12 homolog)
- ERBB2 (erb-b2 receptor tyrosine kinase 2)
- CCNB2 (cyclin B2)
- PAEP (progestagen associated endometrial protein)
- NR2F6 (nuclear receptor subfamily 2 group F member 6)
- CASP7 (caspase 7)
- PGM1 (phosphoglucomutase 1)
- OXA1L (OXA1L mitochondrial inner membrane insertase)
- COQ4 (coenzyme Q4)
- CCDC91 (coiled-coil domain containing 91)
- TXNDC9 (thioredoxin domain containing 9)
- TSKU (tsukushi, small leucine rich proteoglycan)
- KRT10 (keratin 10)
- KCNK7 (potassium two pore domain channel subfamily K member 7)
- SCGB1A1 (secretoglobin family 1A member 1)
